Organism: Homo sapiens
Source: Enrichr library Aging Perturbations from GEO
Set type: genes differentially expressed between older and younger samples
Resource: http://www.ncbi.nlm.nih.gov/geo/

Up-regulated or higher (306):
TSKS CACNG7 PPDPFL IL10 SYT5 TLX2 MYO1A CCDC158 CLDN5 DDX43 HID1 FASTKD4 FOSL1 CCL26 LOC100506125 PYGO1 GPM6B NUMBL NPM2 SLC14A1 XAGE-4 USP30 NNAT LGALS7B TUNAR
FAM216B TTPA LOC400756 COPS7A GLYCAM1 GPIHBP1 VIP XIST FCGBP ADAM6 SERPINA4 FMR1NB LGALS7 FSHR LOC541473 NOS2 LOC100507131 AFDN APOLD1 FOXR1 NTSR2 SOX1 SLC22A11 MIA2 NIM1K
ZG16 RAPGEF5 VIT LAMA1 LOC100507205 GNGT1 EDNRB HMGA2 CPA6 RALYL MAGEB2 CCDC38 CATSPERZ CYP11A1 TENM2 BCL6B XAGE2 KIF5A POTED NCAPG NPHS2 ZNF284 SLA2 CLXN ADORA2B
MME ABHD4 HOXC-AS3 GCNT3 TCAM1P TMEM196 CA4 ADAD2 LBX1 MAGEA8 CFAP61 SHBG KIFC2 MAGEA1 MYBPC2 WDR5B CYP4B1 SHOX2 TREML2 ZYG11A CLEC18B PHF21B RUNDC1 MYORG GSDMA
LINC01096 ADD1 ARHGAP1 LOC101927181 OR2B2 KLHDC8A BTNL9 RASGRF2 LINC00626 KIR2DS4 TIE1 PCP4L1 LOC101928303 DCAF4L2 HPDL SLC10A4 AHRR GAGE7 FAR2P1 MCF2L FAM193B LRRC19 PLEKHA7 GOLGA8F DLX3
LTBP1 INHBC NME8 FYB2 CYP4F8 KRT6B H3C14 MC2R AQP12B BEX5 PPFIA2 COL6A5 SPMIP9 IFNE LY6K DAPP1 ATG9B DZIP3 MAGEA6 ZNF552 SPMAP2 HCG4B ANGPT2 CFAP74 HOXA9
LOC145837 GDNF MAGEA12 PRO1082 PDZRN4 AIM2 RBP7 KIF18B SPANXD KCNG4 ANKRD20A11P NXF5 SCN4A LINC00421 PCDHGB2 RGS11 LINC01191 PTGFR S100A5 MAGEA2B LOC100129447 RNASE2CP LOC102724631 DHDDS SCGN
MEP1A S100A3 POTEE PRAME TNN EGFEM1P MIR9-2HG LINC01554 IBSP IL17F MAOA HS3ST3A1 POMK ANKRD18B FOXG1 CDKN2A LINC01366 PRDM13 TIAM1 PFKFB3 ALPK2 BOK TONSL SBSPON PELP1
POTEM LOC100131289 NFE4 SNHG19 OPRPN PLCD4 DSCR8 SPINK1 EPPIN-WFDC6 DCX CRLF1 KCNIP1 OR6W1P PI3 SERPINB4 EIF4E3 OOEP NBPF22P LOC100507377 SLIT2 KRT5 CTNNA3 SHISA7 WDR33 THSD7A
PCDH17 TMEM31 LOC100286906 VAC14 HOXD11 APOD PLA2G2A FAM167A-AS1 LOC390705 OR4C46 DUSP13B PLCE1-AS2 SOX7 ST3GAL6-AS1 MC4R RPA4 BMP3 ZIC2 TRIM21 LOC643201 ZAR1 GRM8 SPX KRT40 FLJ25715
CASC9 FANCA OR4F4 LINC00309 ERVH-3 LOC100506557 EPB42 KIF2C ANHX INSL5 HTR1A SERPINB3 MEGF11 TMSB4Y MAP6D1 SV2B MUC6 MYCNOS SPOCD1 ACTG2 CSAG4 RPRD1B CSAG1 IER5L ST8SIA6-AS1
LOC101927948 CHRNA6 CHMP7 SLC10A1 MAB21L1 NXF2 TLR8 SLITRK6 SACK1D CPNE1 SYCE1 LRRC36 PCDH12 CDC42BPG KRT1 PRND HOXD10 TANGO2 RGMB-AS1 RSPH14 IGF2BP1 LINC00839 IGDCC4 ACTRT2 AMZ2P1
KLHL26 GDPD4 SPANXA1 MAGEA11 AGT TMEM132C

Down-regulated or lower (294):
ACACB, ACP7, ACTL8, ACVR1C, ADAMTS18, ADAMTS19, ADIPOQ, ADRB1, AGBL1, AGXT, AKAP4, ALDH1A1, ANKRD20A2P, ANKRD20A8P, ANKRD30BL, ANKRD30BP2, ANKRD66, ANKUB1, ASPG, ATP1A2, BMPER, C10orf126, C11orf87, CA3, CAGE1,
CALHM1, CAMK2A, CARNS1, CCDC13, CD36, CEACAM7, CEACAM8, CENPS, CFC1, CGB1, CHIT1, CITED1, CLDN10, CNTNAP4, COMT, CPNE4, CSPG4P1Y, CSRNP3, CST2, CST8, CTAG1A, CTXND1, CXCR2, DAND5, DAPL1,
DDC, DLK1, DMRT2, DMRT3, DNAJB3P, DRD3, DRD5, DRD5P2, DSCAM, DUX3, EBF3, EDN3, EFL1, EGFL6, ELF5, ELMOD1, ELOA3P, EMX2, EPCAM, ERV9-1, ERVH-4, FABP4, FAM133A, FAM151A, FAM153B,
FAM238C, FAM245A, FAM27E5, FAM95A, FBP2, FBXL9P, FCRL1, FGF10, FLJ40453, FRRS1L, FSCB, FSCN2, GABRB1, GAGE3, GAP43, GCNT4, GJB7, GOLGA6L2, GP6, GPD1, GREM2, GRIK3, GRK1, GRM3, GUCY1B2,
H4C7, HHATL, HOXA3, HOXC12, HPCAL4, HPGD, HPR, HPX-2, HSD11B2, IGSF11-AS1, IL1A, ISOC1, ITIH5, KCNJ10, KCNJ3, KIF25, KLHL32, KNG1, KRT19P2, KRT38, KRT77, KRTAP13-1, KRTAP2-4, KRTAP4-8, LEP,
LINC00113, LINC00221, LINC00311, LINC00545, LINC00670, LINC01109, LINC01111, LINC02249, LMO7DN, LOC100130078, LOC100130700, LOC100130916, LOC100132154, LOC100132735, LOC100505478, LOC100506675, LOC100507140, LOC100652770, LOC100652999, LOC101060157, LOC101927598, LOC101928035, LOC349160, LOC403312, LOC643549,
LPL, M1AP, MAGEA9, MEI1, MEIOB, MGAT4C, MIR663AHG, MLIP, MOGAT1, MRAP, MS4A3, MSC, MTURN, MUC4, MYCNUT, MYH15, MYH7, MYOT, NAT8, NDP, NDUFS4, NEK8, NMNAT2, NTRK2, NXPH3,
NYAP1, OLFML2A, OMG, OPRK1, OR1C1, OR56B1, OR7E91P, OTOP1, PAGE2, PAGE5, PCBP1-AS1, PCDHGB6, PEG3, PEG3-AS1, PFKFB1, PIK3R6, PLAC1, PLEKHB1, PLIN1, PLIN5, PNMA5, POM121L1P, POM121L8P, PPARG, PRDM15,
PRO1804, PSG6, PTH2R, PTX3, PXDNL, RAB39A, RAP1GAP, RBM22, RBM24, RBM46, RDH8, RET, RHBG, RIBC2, RIT2, RYR3, SCEL, SCN4B, SERTAD4BP, SGK2, SHANK2, SHISAL2A, SHMT1, SIGLEC12, SIM1,
SLC17A8, SLC18A2, SLC25A18, SLC27A6, SLC2A4, SLC32A1, SLC51B, SLC5A7, SLC66A1LP, SLC7A9, SLCO1C1, SMOC1, SOX1-OT, SPANXA2-OT1, SPATA22, SPATA31C2, SPDYE8, SPIC, SPINK5, SSTR5-AS1, SSX2, SSX4B, STARD6, TAC1, TARID,
TAS2R31, TAS2R46, TBX22, TDRD12, TEKT1, TEX38, THRSP, THSD4, TMCO5A, TMEM200C, TMEM213, TMEM229A, TMEM229B, TMEM238L, TMIE, TPRG1-AS1, TRAK2, TREML4, TRIM49, TRIM60, TSPEAR-AS1, TSSK1B, TSSK4, TTTY7, TYRP1,
UBQLN3, UGT2B11, UGT2B7, UNC5D, USP8, VCX, VCX2, VCX3A, VCY, VEPH1, VPS33A, VSTM2L, WNT8B, ZFHX4-AS1, ZNF252P-AS1, ZNF273, ZNF527, ZNF595, ZNF776

Gene set: Human liposarcoma 41 years vs 70 years GSE17118 aging:362
Study: GSE17118
